Gene list: BD-18-FM58_10uM
Species: Homo sapiens
Database: Harmonizome dataset NIBR DRUG-seq U2OS MoA Box Gene Expression Profiles
Description: Dose=10uM, Auy954, S1PR1 agonist;Lysophospholipid edg1 (S1P1) Receptor Agonists targeting S1PR1 (Novartis, 11259583)
Link: https://pubchem.ncbi.nlm.nih.gov/compound/11259583
Set type: drug perturbation
Association: gene-drug perturbation associations by differential expression of gene following drug perturbation
Measurement: gene expression by RNA-seq

Increased expression (53):
UBC, TIMM8B, TMEM147, RPL28, NME1-NME2, EIF3H, IFITM3, RPL31, CDPF1, MYL2, FKBP1A, ATP6V0B, RPL18A, FAU, RPS11, MYH7, KISS1, BAX, FBXW5, HMGA1, TGM2, RPS9, FXYD5, NME1, M6PR,
MRPL37, RPLP2, MCM4, CDC20, TIMP1, MT2A, RPS5, BCL2L1, SDC4, NUP93, NINJ1, NECTIN4, RPL37A, SNRPD2, NDUFA11, S100A2, SYTL3, SSR4, IFITM2, DMKN, RHOC, C19orf33, ARL14EPL, DHX40, CST3,
MFGE8, UBA52, FES

Decreased expression (12):
LANCL1, GOLGA7, DHRS2, HSPA1A, RHOB, MAGED1, TBK1, STMN1, SELENOO, UXT, PIF1, CALM2
